Organism: Homo sapiens
Source: Enrichr library LINCS L1000 Chem Pert
Set type: genes differentially expressed after treatment with a drug or compound
Resource: https://clue.io/

Up-regulated or higher (49):
- ACAN (aggrecan)
- ACOX1 (acyl-CoA oxidase 1)
- ACOX3 (acyl-CoA oxidase 3, pristanoyl)
- APOE (apolipoprotein E)
- APOOL (apolipoprotein O like)
- ARIH1 (ariadne RBR E3 ubiquitin protein ligase 1)
- ASB6 (ankyrin repeat and SOCS box containing 6)
- ASF1B (anti-silencing function 1B histone chaperone)
- ATP6V1C1 (ATPase H+ transporting V1 subunit C1)
- ATXN2L (ataxin 2 like)
- B4GALNT1 (beta-1,4-N-acetyl-galactosaminyltransferase 1)
- CCDC25 (coiled-coil domain containing 25)
- CCDC30 (coiled-coil domain containing 30)
- CCHCR1 (coiled-coil alpha-helical rod protein 1)
- CCND2 (cyclin D2)
- CDC14A (cell division cycle 14A)
- CDC45 (cell division cycle 45)
- CDK13 (cyclin dependent kinase 13)
- CHI3L1 (chitinase 3 like 1)
- DNASE1L2 (deoxyribonuclease 1 like 2)
- DPT (dermatopontin)
- EI24 (EI24 autophagy associated transmembrane protein)
- FGF14 (fibroblast growth factor 14)
- FGFR4 (fibroblast growth factor receptor 4)
- FZR1 (fizzy and cell division cycle 20 related 1)
- GALNT6 (polypeptide N-acetylgalactosaminyltransferase 6)
- GAPDH (glyceraldehyde-3-phosphate dehydrogenase)
- GNL3L (G protein nucleolar 3 like)
- GP9 (glycoprotein IX platelet)
- HNRNPH2 (heterogeneous nuclear ribonucleoprotein H2)
- IDUA (alpha-L-iduronidase)
- IL16 (interleukin 16)
- IL27RA (interleukin 27 receptor subunit alpha)
- KLHL26 (kelch like family member 26)
- KRT10 (keratin 10)
- NALF2 (NALCN channel auxiliary factor 2)
- NOS2 (nitric oxide synthase 2)
- NOTCH2 (notch receptor 2)
- PRKX (protein kinase cAMP-dependent X-linked catalytic subunit)
- STK10 (serine/threonine kinase 10)
- TAF4 (TATA-box binding protein associated factor 4)
- TAX1BP1 (Tax1 binding protein 1)
- TCP10L (t-complex 10 like)
- TGM2 (transglutaminase 2)
- TM4SF1 (transmembrane 4 L six family member 1)
- TMCO1 (transmembrane and coiled-coil domains 1)
- ZKSCAN5 (zinc finger with KRAB and SCAN domains 5)
- ZSCAN18 (zinc finger and SCAN domain containing 18)
- ZSCAN2 (zinc finger and SCAN domain containing 2)

Down-regulated or lower (51):
- ABAT (4-aminobutyrate aminotransferase)
- ABCA1 (ATP binding cassette subfamily A member 1)
- ACTR5 (actin related protein 5)
- ADAT1 (adenosine deaminase tRNA specific 1)
- ADH5 (alcohol dehydrogenase 5 (class III), chi polypeptide)
- AHSA1 (activator of HSP90 ATPase activity 1)
- AKR1C1 (aldo-keto reductase family 1 member C1)
- AKT1 (AKT serine/threonine kinase 1)
- APEH (acylaminoacyl-peptide hydrolase)
- ARHGDIA (Rho GDP dissociation inhibitor alpha)
- ARPP19 (cAMP regulated phosphoprotein 19)
- ASS1 (argininosuccinate synthase 1)
- ATF1 (activating transcription factor 1)
- ATP13A3 (ATPase 13A3)
- AURKA (aurora kinase A)
- B3GALT1 (beta-1,3-galactosyltransferase 1)
- BIRC2 (baculoviral IAP repeat containing 2)
- C1orf56 (chromosome 1 open reading frame 56)
- CACNA1I (calcium voltage-gated channel subunit alpha1 I)
- CADM4 (cell adhesion molecule 4)
- CASP10 (caspase 10)
- CD3G (CD3 gamma subunit of T-cell receptor complex)
- CD40 (CD40 molecule)
- CDKN2D (cyclin dependent kinase inhibitor 2D)
- CHN2 (chimerin 2)
- CHUK (component of inhibitor of nuclear factor kappa B kinase complex)
- CIZ1 (CDKN1A interacting zinc finger protein 1)
- CLDN7 (claudin 7)
- CLTA (clathrin light chain A)
- COPZ2 (coat protein complex I subunit zeta 2)
- CYP1A1 (cytochrome P450 family 1 subfamily A member 1)
- DBP (D-box binding PAR bZIP transcription factor)
- DCUN1D4 (defective in cullin neddylation 1 domain containing 4)
- DHX9 (DExH-box helicase 9)
- DR1 (down-regulator of transcription 1)
- DTNA (dystrobrevin alpha)
- FAM13B (family with sequence similarity 13 member B)
- FGA (fibrinogen alpha chain)
- FOXG1 (forkhead box G1)
- GHR (growth hormone receptor)
- GRWD1 (glutamate rich WD repeat containing 1)
- HNRNPH3 (heterogeneous nuclear ribonucleoprotein H3)
- KIFBP (kinesin family binding protein)
- NPRL2 (NPR2 like, GATOR1 complex subunit)
- ODAD2 (outer dynein arm docking complex subunit 2)
- OR2W1 (olfactory receptor family 2 subfamily W member 1)
- PGGHG (protein-glucosylgalactosylhydroxylysine glucosidase)
- RFX5 (regulatory factor X5)
- RNMT (RNA guanine-7 methyltransferase)
- SLC5A6 (solute carrier family 5 member 6)
- TJP1 (tight junction protein 1)

Set: CPD001 PC3 24H-quinacrine dihydrochloride dihydrate-10.0
